Organism: Homo sapiens
Source: Harmonizome dataset LINCS L1000 CMAP Signatures of Differentially Expressed Genes for Small Molecules
Set type: small molecule perturbation
Association: gene-small molecule associations by differential expression of gene following small molecule perturbation
Measurement: gene expression by L1000 assay

Increased expression (75):
- ZBTB20 (zinc finger and BTB domain containing 20)
- EED (embryonic ectoderm development)
- THSD7A (thrombospondin type 1 domain containing 7A)
- TXNDC9 (thioredoxin domain containing 9)
- FOLR1 (folate receptor alpha)
- EGF (epidermal growth factor)
- MT1E (metallothionein 1E)
- RADX (RPA1 related single stranded DNA binding protein, X-linked)
- NIBAN1 (niban apoptosis regulator 1)
- MMP1 (matrix metallopeptidase 1)
- HSPA2 (heat shock protein family A (Hsp70) member 2)
- SLC38A1 (solute carrier family 38 member 1)
- GPM6B (glycoprotein M6B)
- NR0B1 (nuclear receptor subfamily 0 group B member 1)
- PGAP1 (post-GPI attachment to proteins inositol deacylase 1)
- CXADR (CXADR cell adhesion molecule)
- 1060P11.3
- CYP4B1 (cytochrome P450 family 4 subfamily B member 1)
- SPON1 (spondin 1)
- GJA1 (gap junction protein alpha 1)
- MEIS1 (Meis homeobox 1)
- ASS1 (argininosuccinate synthase 1)
- POLQ (DNA polymerase theta)
- PERP (p53 apoptosis effector related to PMP22)
- HPGD (15-hydroxyprostaglandin dehydrogenase)
- NTS (neurotensin)
- TBX3 (T-box transcription factor 3)
- INSM1 (INSM transcriptional repressor 1)
- XIST (X inactive specific transcript)
- PTGDS (prostaglandin D2 synthase)
- CHMP4A (charged multivesicular body protein 4A)
- SCGB2A2 (secretoglobin family 2A member 2)
- LOC100272216
- CLC (Charcot-Leyden crystal galectin)
- SPINK1 (serine peptidase inhibitor Kazal type 1)
- IGFBP5 (insulin like growth factor binding protein 5)
- PSMD2 (proteasome 26S subunit ubiquitin receptor, non-ATPase 2)
- TACSTD2 (tumor associated calcium signal transducer 2)
- ASNS (asparagine synthetase (glutamine-hydrolyzing))
- NRCAM (neuronal cell adhesion molecule)
- ADIRF (adipogenesis regulatory factor)
- IL1R1 (interleukin 1 receptor type 1)
- MT1G (metallothionein 1G)
- NLRP2 (NLR family pyrin domain containing 2)
- HBB (hemoglobin subunit beta)
- IRF6 (interferon regulatory factor 6)
- TSPAN12 (tetraspanin 12)
- CHN1 (chimerin 1)
- ROBO1 (roundabout guidance receptor 1)
- ZNF586 (zinc finger protein 586)
- UCHL1 (ubiquitin C-terminal hydrolase L1)
- AMIGO2 (adhesion molecule with Ig like domain 2)
- OLFM1 (olfactomedin 1)
- MT1X (metallothionein 1X)
- MATN2 (matrilin 2)
- CD44 (CD44 molecule (IN blood group))
- KRT20 (keratin 20)
- TKTL1 (transketolase like 1)
- MT1F (metallothionein 1F)
- CSTA (cystatin A)
- EMP2 (epithelial membrane protein 2)
- ZNF551 (zinc finger protein 551)
- PRKCI (protein kinase C iota)
- ATF3 (activating transcription factor 3)
- PTCH1 (patched 1)
- GUSBP3 (GUSB pseudogene 3)
- RAB31 (RAB31, member RAS oncogene family)
- PCK1 (phosphoenolpyruvate carboxykinase 1)
- KCNK3 (potassium two pore domain channel subfamily K member 3)
- AQP3 (aquaporin 3 (Gill blood group))
- SFN (stratifin)
- SEMA3C (semaphorin 3C)
- CCND2 (cyclin D2)
- LOC100505650
- SEMA5A (semaphorin 5A)

Decreased expression (47):
- ACTA1 (actin alpha 1, skeletal muscle)
- ADORA2B (adenosine A2b receptor)
- AK1 (adenylate kinase 1)
- BGN (biglycan)
- CA2 (carbonic anhydrase 2)
- CCN2 (cellular communication network factor 2)
- CDC20 (cell division cycle 20)
- CTSH (cathepsin H)
- EFEMP1 (EGF-like fibulin extracellular matrix protein 1)
- ENO2 (enolase 2)
- GABRP (gamma-aminobutyric acid type A receptor subunit pi)
- GSN (gelsolin)
- HERC6 (HECT and RLD domain containing E3 ubiquitin protein ligase family member 6)
- HSPA8 (heat shock protein family A (Hsp70) member 8)
- ID3 (inhibitor of DNA binding 3)
- IFIT1 (interferon induced protein with tetratricopeptide repeats 1)
- IFIT3 (interferon induced protein with tetratricopeptide repeats 3)
- IFRD2 (interferon related developmental regulator 2)
- IGFBP6 (insulin like growth factor binding protein 6)
- IGHM (immunoglobulin heavy constant mu)
- IGKV1-5 (immunoglobulin kappa variable 1-5)
- IKZF1 (IKAROS family zinc finger 1)
- IVNS1ABP (influenza virus NS1A binding protein)
- LTF (lactotransferrin)
- LY6E (lymphocyte antigen 6 family member E)
- MDK (midkine)
- MET (MET proto-oncogene, receptor tyrosine kinase)
- MTUS1 (microtubule associated scaffold protein 1)
- MYBPC1 (myosin binding protein C1)
- MYH10 (myosin heavy chain 10)
- MYL6B (myosin light chain 6B)
- PDE4DIP (phosphodiesterase 4D interacting protein)
- PFKP (phosphofructokinase, platelet)
- PLD3 (phospholipase D family member 3)
- PLK2 (polo like kinase 2)
- PLPP3 (phospholipid phosphatase 3)
- PROM1 (prominin 1)
- PTX3 (pentraxin 3)
- SERPINE1 (serpin family E member 1)
- SERPINE2 (serpin family E member 2)
- SHB (SH2 domain containing adaptor protein B)
- SLC6A14 (solute carrier family 6 member 14)
- SMCO4 (single-pass membrane protein with coiled-coil domains 4)
- SOX4 (SRY-box transcription factor 4)
- SPATS2L (spermatogenesis associated serine rich 2 like)
- TTN (titin)
- VOPP1 (VOPP1 WW domain binding protein)

Gene set: BRD-K16277217_-666_HEPG2_6.0_h_10.0_um
